Pimitespib_NCI-H1573
Homo sapiens, Harmonizome dataset Tahoe Therapeutics Tahoe 100M Perturbation Atlas

Pimitespib perturbation in NCI-H1573 cell line (Tahoe Therapeutics)

Set type: drug perturbation
Association: gene-drug perturbation associations by differential expression of gene following drug perturbation
Measurement: gene expression by RNA-seq

Increased expression (100):
EGFR THSD4 HSP90AA1 GRAMD1B ASPH CXCL8 PTPRM GPRC5A LMO7 CEACAM6 SEMA3C LDHA GAPDH TXNRD1 ENO1 CAV1 PDE4D MYOF CD55 ANXA2 TMSB10 UBC S100A10 ARIH1 IMMP2L
AGAP1 RNF213 AHNAK PHLDB2 SHANK2 KRT18 MAML3 MYO1E HSP90AB1 SMYD3 SCEL LGALS12 KRT7 CEMIP FOXP1 NPAS2 PM20D1 INTS6 DOCK5 LPP PDLIM5 TANC2 SLTM NR3C1 SRGAP1
EFNA5 ZSWIM6 FNDC3B CCND1 CCSER1 ITGB1 ATP2B1 LOC112694756 EXT1 CEACAM5 PITPNC1 PKM TBC1D8 IGFBP5 LRBA IGFBP3 STC1 TRAPPC9 CMIP LRP1B NFKB1 GCLC BZW1 SLC38A2 IGF1R
RIMS2 SMAD3 RAD51B ASAP1 NHS CUX1 HERC4 HSPD1 SLC35F3 HOMER1 ABL2 DSPP ABCC3 KCNMA1 RAB10 SVIL SP100 TBC1D5 EIF2AK2 UGDH HNRNPA2B1 TPM4 TJP1 NAALADL2 EMP1

Decreased expression (100):
NDRG1 ERO1A NAMPT MT2A KMT2E TMEM165 FAM13A CAMTA1 MKI67 RUNX1 PUM2 RBPJ NGLY1 RBM39 CCNL1 DTNA PPFIA1 RPS2 WDR45B ARRDC3 PTPN12 TPT1 TSC22D2 SUCO PRRC2C
RABGEF1 UBA6 HELZ RPL37A LUC7L3 ZFC3H1 ENO2 GOLGA4 EIF1 NFAT5 JMJD1C USP34 PPP6R3 RNMT ADAM17 RPS3 CES1 UBE2D3 PTGS2 KDM3A RAP1B NPTN DNAJC3 PNISR ZNF292
NUP58 ANKHD1 SPAG9 RAB1A TAF1D OGT BRWD3 OGA DDX17 HOOK2 KCMF1 RASA2 PAPOLA SETD5 UVRAG RAB6A ATF4 EP300 ARID4B RLF KDM2A AGO2 SEC24D MARK3 BTAF1
MXI1 SLC25A37 TBC1D22A RPS6 BNIP3L NDE1 RPS23 SMG1 YEATS2 MON2 NEK7 ANKRD37 SRP54 ARID2 LRCH3 TMF1 HNRNPU HNRNPH1 FAM193A FHIP1A RPL11 POLR2A SLMAP NUMB KDM5B
